Organism: Homo sapiens
Source: Harmonizome dataset Tahoe Therapeutics Tahoe 100M Perturbation Atlas
Set type: drug perturbation
Association: gene-drug perturbation associations by differential expression of gene following drug perturbation
Measurement: gene expression by RNA-seq

Increased expression (100):
- MT2A (metallothionein 2A)
- PLOD2 (procollagen-lysine,2-oxoglutarate 5-dioxygenase 2)
- AKAP12 (A-kinase anchoring protein 12)
- HSP90AA1 (heat shock protein 90 alpha family class A member 1)
- UACA (uveal autoantigen with coiled-coil domains and ankyrin repeats)
- EXT1 (exostosin glycosyltransferase 1)
- ERBIN (erbb2 interacting protein)
- DCBLD2 (discoidin, CUB and LCCL domain containing 2)
- VMP1 (vacuole membrane protein 1)
- HSP90AB1 (heat shock protein 90 alpha family class B member 1)
- ZSWIM6 (zinc finger SWIM-type containing 6)
- PDLIM5 (PDZ and LIM domain 5)
- INTS6 (integrator complex subunit 6)
- MSN (moesin)
- CD44 (CD44 molecule (IN blood group))
- NEDD4L (NEDD4 like E3 ubiquitin protein ligase)
- DST (dystonin)
- RND3 (Rho family GTPase 3)
- KTN1 (kinectin 1)
- ASPH (aspartate beta-hydroxylase)
- GBE1 (1,4-alpha-glucan branching enzyme 1)
- SMC4 (structural maintenance of chromosomes 4)
- RPS6 (ribosomal protein S6)
- RPL21 (ribosomal protein L21)
- GOLGB1 (golgin B1)
- PALM2AKAP2 (PALM2 and AKAP2 fusion)
- RPS2 (ribosomal protein S2)
- PCLO (piccolo presynaptic cytomatrix protein)
- RPS12 (ribosomal protein S12)
- VCL (vinculin)
- ITGA2 (integrin subunit alpha 2)
- ABL2 (ABL proto-oncogene 2, non-receptor tyrosine kinase)
- ANP32B (acidic nuclear phosphoprotein 32 family member B)
- NAV2 (neuron navigator 2)
- H1-4 (H1.4 linker histone, cluster member)
- CENPF (centromere protein F)
- ETS1 (ETS proto-oncogene 1, transcription factor)
- HIVEP2 (HIVEP zinc finger 2)
- SMAD3 (SMAD family member 3)
- EFNA5 (ephrin A5)
- ZNF841 (zinc finger protein 841)
- BPTF (bromodomain PHD finger transcription factor)
- SYNE2 (spectrin repeat containing nuclear envelope protein 2)
- H1-2 (H1.2 linker histone, cluster member)
- DOCK5 (dedicator of cytokinesis 5)
- MKI67 (marker of proliferation Ki-67)
- ATRX (ATRX chromatin remodeler)
- ANKRD12 (ankyrin repeat domain 12)
- RPS3 (ribosomal protein S3)
- ELL2 (elongation factor for RNA polymerase II 2)
- TLE4 (TLE family member 4, transcriptional corepressor)
- BCAR3 (BCAR3 adaptor protein, NSP family member)
- PRRC2C (proline rich coiled-coil 2C)
- HNRNPU (heterogeneous nuclear ribonucleoprotein U)
- ARHGAP29 (Rho GTPase activating protein 29)
- MBNL1 (muscleblind like splicing regulator 1)
- BNIP3 (BCL2 interacting protein 3)
- PPP1R15A (protein phosphatase 1 regulatory subunit 15A)
- IQCJ-SCHIP1 (IQCJ-SCHIP1 readthrough)
- RPS8 (ribosomal protein S8)
- SIPA1L1 (signal induced proliferation associated 1 like 1)
- SH3RF1 (SH3 domain containing ring finger 1)
- ASAP1 (ArfGAP with SH3 domain, ankyrin repeat and PH domain 1)
- MCL1 (MCL1 apoptosis regulator, BCL2 family member)
- NABP1 (nucleic acid binding protein 1)
- ATXN1 (ataxin 1)
- MYO10 (myosin X)
- TPM3 (tropomyosin 3)
- VEGFA (vascular endothelial growth factor A)
- SMURF2 (SMAD specific E3 ubiquitin protein ligase 2)
- ERRFI1 (ERBB receptor feedback inhibitor 1)
- PRELID2 (PRELI domain containing 2)
- ATAD2 (ATPase family AAA domain containing 2)
- TOP1 (DNA topoisomerase I)
- MAPK8 (mitogen-activated protein kinase 8)
- IL6ST (interleukin 6 cytokine family signal transducer)
- PPFIBP1 (PPFIB scaffold protein 1)
- ALCAM (activated leukocyte cell adhesion molecule)
- RAD51B (RAD51 paralog B)
- TPT1 (tumor protein, translationally-controlled 1)
- PLSCR1 (phospholipid scramblase 1)
- KPNA4 (karyopherin subunit alpha 4)
- NFE2L1 (NFE2 like bZIP transcription factor 1)
- ANGPTL4 (angiopoietin like 4)
- EIF4G3 (eukaryotic translation initiation factor 4 gamma 3)
- ABTB2 (ankyrin repeat and BTB domain containing 2)
- GPHN (gephyrin)
- NRIP1 (nuclear receptor interacting protein 1)
- SON (SON DNA and RNA binding protein)
- RPL11 (ribosomal protein L11)
- FHIT (fragile histidine triad diadenosine triphosphatase)
- MAP4K4 (mitogen-activated protein kinase kinase kinase kinase 4)
- CSNK1A1 (casein kinase 1 alpha 1)
- SUPT16H (SPT16 homolog, facilitates chromatin remodeling subunit)
- PTPN14 (protein tyrosine phosphatase non-receptor type 14)
- CALD1 (caldesmon 1)
- RASA2 (RAS p21 protein activator 2)
- EIF3A (eukaryotic translation initiation factor 3 subunit A)
- HSPH1 (heat shock protein family H (Hsp110) member 1)
- RPL26 (ribosomal protein L26)

Decreased expression (100):
- SERPINE1 (serpin family E member 1)
- FN1 (fibronectin 1)
- NALF1 (NALCN channel auxiliary factor 1)
- FTH1 (ferritin heavy chain 1)
- ABI3BP (ABI family member 3 binding protein)
- HLA-B (major histocompatibility complex, class I, B)
- HSPA5 (heat shock protein family A (Hsp70) member 5)
- FTL (ferritin light chain)
- F3 (coagulation factor III, tissue factor)
- IGFBP3 (insulin like growth factor binding protein 3)
- DLG1 (discs large MAGUK scaffold protein 1)
- PTMA (prothymosin alpha)
- TRIO (trio Rho guanine nucleotide exchange factor)
- UGCG (UDP-glucose ceramide glucosyltransferase)
- PKM (pyruvate kinase M1/2)
- CCBE1 (collagen and calcium binding EGF domains 1)
- HSP90B1 (heat shock protein 90 beta family member 1)
- GLIS3 (GLIS family zinc finger 3)
- SOD2 (superoxide dismutase 2)
- TMSB10 (thymosin beta 10)
- SLC12A8 (solute carrier family 12 member 8)
- TMSB4X (thymosin beta 4 X-linked)
- POSTN (periostin)
- PLCB4 (phospholipase C beta 4)
- PHACTR1 (phosphatase and actin regulator 1)
- NAMPT (nicotinamide phosphoribosyltransferase)
- LOC112694756 (uncharaterized LOC112694756)
- SCD (stearoyl-CoA desaturase)
- B4GALT5 (beta-1,4-galactosyltransferase 5)
- ABCA1 (ATP binding cassette subfamily A member 1)
- RPL35A (ribosomal protein L35a)
- CALR (calreticulin)
- SULF1 (sulfatase 1)
- UBA6 (ubiquitin like modifier activating enzyme 6)
- MARCKS (myristoylated alanine rich protein kinase C substrate)
- POTEF (POTE ankyrin domain family member F)
- SEC61A1 (SEC61 translocon subunit alpha 1)
- S100A6 (S100 calcium binding protein A6)
- PABPC1 (poly(A) binding protein cytoplasmic 1)
- CTSD (cathepsin D)
- YWHAZ (tyrosine 3-monooxygenase/tryptophan 5-monooxygenase activation protein zeta)
- HLA-A (major histocompatibility complex, class I, A)
- ADAM9 (ADAM metallopeptidase domain 9)
- ARFGEF2 (ARF guanine nucleotide exchange factor 2)
- PPME1 (protein phosphatase methylesterase 1)
- MARCHF6 (membrane associated ring-CH-type finger 6)
- ANKRD10 (ankyrin repeat domain 10)
- LMAN1 (lectin, mannose binding 1)
- ARF4 (ARF GTPase 4)
- TMEM178B (transmembrane protein 178B)
- IGFBP5 (insulin like growth factor binding protein 5)
- HLA-C (major histocompatibility complex, class I, C)
- VIM (vimentin)
- P4HB (prolyl 4-hydroxylase subunit beta)
- TUBB (tubulin beta class I)
- SEMA5A (semaphorin 5A)
- COL5A1 (collagen type V alpha 1 chain)
- TPM1 (tropomyosin 1)
- ADAMTS6 (ADAM metallopeptidase with thrombospondin type 1 motif 6)
- NUP58 (nucleoporin 58)
- PFN1 (profilin 1)
- TXNRD1 (thioredoxin reductase 1)
- FSTL1 (follistatin like 1)
- SF3B2 (splicing factor 3b subunit 2)
- ERO1A (endoplasmic reticulum oxidoreductase 1 alpha)
- PLIN2 (perilipin 2)
- TPD52 (tumor protein D52)
- RBPJ (recombination signal binding protein for immunoglobulin kappa J region)
- PIK3C2A (phosphatidylinositol-4-phosphate 3-kinase catalytic subunit type 2 alpha)
- HLA-E (major histocompatibility complex, class I, E)
- ATP13A3 (ATPase 13A3)
- RAB6A (RAB6A, member RAS oncogene family)
- SLC25A36 (solute carrier family 25 member 36)
- BCAT1 (branched chain amino acid transaminase 1)
- CUL4B (cullin 4B)
- ATP5F1B (ATP synthase F1 subunit beta)
- CCDC80 (coiled-coil domain containing 80)
- USP3 (ubiquitin specific peptidase 3)
- RLF (RLF zinc finger)
- CXCL8 (C-X-C motif chemokine ligand 8)
- PGK1 (phosphoglycerate kinase 1)
- YWHAB (tyrosine 3-monooxygenase/tryptophan 5-monooxygenase activation protein beta)
- ZCCHC7 (zinc finger CCHC-type containing 7)
- MAP1B (microtubule associated protein 1B)
- CBX3 (chromobox 3)
- COL5A2 (collagen type V alpha 2 chain)
- AFF4 (ALF transcription elongation factor 4)
- PDE10A (phosphodiesterase 10A)
- JUN (Jun proto-oncogene, AP-1 transcription factor subunit)
- NPEPPS (aminopeptidase puromycin sensitive)
- SAMD12 (sterile alpha motif domain containing 12)
- KMT2C (lysine methyltransferase 2C)
- TRAM1 (translocation associated membrane protein 1)
- ZFAND3 (zinc finger AN1-type containing 3)
- TKT (transketolase)
- MAP4 (microtubule associated protein 4)
- SBF2 (SET binding factor 2)
- FAR1 (fatty acyl-CoA reductase 1)
- COL4A2 (collagen type IV alpha 2 chain)
- CNOT2 (CCR4-NOT transcription complex subunit 2)

Set: Azithromycin (hydrate)_J82
Azithromycin (hydrate) perturbation in J82 cell line (Tahoe Therapeutics)
